Gene set: AB-46-GB72_1uM
Species: Homo sapiens
Database: Harmonizome dataset NIBR DRUG-seq U2OS MoA Box Gene Expression Profiles
Description: Dose=1uM, HIV-1 inhibitor-46, N-Type Calcium Channel (Ca(v) 2.2) Blockers targeting CACNA1B (Novartis, 1144328)
Link: https://pubchem.ncbi.nlm.nih.gov/compound/1144328
Set type: drug perturbation
Association: gene-drug perturbation associations by differential expression of gene following drug perturbation
Measurement: gene expression by RNA-seq

Increased expression (5):
- CSNK2B (casein kinase 2 beta)
- CST3 (cystatin C)
- RHOG (ras homolog family member G)
- APRT (adenine phosphoribosyltransferase)
- SSR4 (signal sequence receptor subunit 4)

Decreased expression (1):
NME1-NME2
